Organism: Homo sapiens
Source: Harmonizome dataset Carcinogenome Chemical Perturbation Carcinogenicity Signatures
Set type: small molecule perturbation
Association: gene-small molecule perturbation associations by differential expression of gene following small molecule perturbation
Measurement: gene expression by L1000 assay

Increased expression (1000):
LGMN, CDPF1, TAC4, TBC1D10C, ZFP36, ZDHHC6, PPARG, DNM1, ST3GAL5, ALDOC, FOXO4, PIK3R4, MCOLN1, H2BC21, DFFA, LSR, PLA2G15, ALAS1, H2BC12, STIMATE, PTPN1, BPHL, HSPA1A, CARMIL1, ARFIP2,
ABCF3, POLD4, STX1A, CCND3, NIT1, EGR1, STXBP1, FCHO1, TMEM50A, GNAI2, FOS, CGRRF1, MALT1, CAB39, TIAM1, CORO1A, PRKCD, KCTD5, RPS6KA1, INPP4B, GFOD1, TMCO1, ATG2A, CASP9, ADRB2,
TBPL1, HAT1, UBE2L6, AMDHD2, SLC25A4, CYCS, RBBP5, PIK3R3, NOTCH1, PEX11A, KDM3A, NUP133, TCEA2, TERF2IP, SLC35A3, IGFBP3, SLC25A44, TIMP2, STUB1, PPP1R13B, STAT3, LRPAP1, MLLT11, PPARD, NFIL3,
RMC1, CDC20, MNAT1, GTF2A2, SETD3, WDR47, H1-2, NUDT9, SHARPIN, POLG2, FBXL12, DPF1, H2AC6, HSPA1B, RFNG, BNIP3L, DHDDS, SMARCD2, FRS2, H2BC4, ARL4C, DYRK3, DNAJB1, RND1, DNAJB2,
PLCH2, GCDH, BCL7B, GSTZ1, PAIP2B, GOLGA7, COG2, STAT1, TUFT1, LDHC, GPN3, SPSB3, TLE6, CAP1, MAP2K1, GABARAPL2, STXBP2, ATP6V1E1, TSPYL2, H2BC5, UNC93B1, TIPARP, ATP6V0C, ATP6V1D, GPR162,
SQSTM1, FOXO3, SFTPB, FUCA1, IQCC, WDTC1, DUSP6, CCDC28A, H2BC9, MYO9A, CEBPZ, CHMP1A, LIAS, MYLIP, SCPEP1, PAF1, GADD45B, PAFAH1B3, GMCL1, PI4K2A, CNPY4, RRAGC, ABHD6, CDK7, PIH1D1,
SH2B1, EIF4A3, PRUNE1, CNNM4, CSRNP2, CCDC92, FIG4, GRN, ATP6V0B, UBN1, USB1, MAST3, GNA11, HSD17B14, SEMA6C, PWP2, TNFSF12, CALM3, RNF167, GIT1, LSM14B, TUSC2, RPS6KB2, RTN2, USP20,
PHF1, RPA3, TRAFD1, OSTM1, PICK1, ULBP2, HPS5, ORMDL2, CTR9, NPC1, SH3BP1, BORCS6, PDE6D, UEVLD, SYP, ATP13A2, TXNL4B, CYTH3, ARPIN-AP3S2, ZDHHC11B, ZCCHC14, SNIP1, PCMT1, FGD6, RUBCN,
MTMR14, CHUK, MAGEB2, HS3ST2, SDHB, UPF2, PNKP, APH1B, YTHDF1, MAP7, PDCD6, BAD, DOHH, RASA4, RAB21, TOMM40, AMN, NECAP2, WDR7, NPL, TTLL3, ACOT7, KIF5C, MKNK1, MRNIP,
HPCAL4, FASTKD5, PRPF18, CLPTM1, ZNF646, MACO1, SAP130, SCYL3, ELAVL3, UBL5, GET3, BBC3, RHOT2, CYB561, MSH5, POP5, BBS4, BAMBI, ERCC2, TPMT, SAP25, ZNF205, EZR, PPP6R1, ARL3,
MAP3K3, IFI6, HINFP, IP6K1, HEXIM1, H2AC7, SLC17A7, CPM, NOSIP, ZMYM1, ING1, TMEM59L, IST1, HERPUD1, ATP6V1C1, TNFSF9, NDRG1, NME7, CDC25B, CYTH1, DKKL1, NUCB2, PIK3R2, H2AC25, PHKG2,
ABCG1, SENP2, CD81, CLEC16A, YPEL5, SAP30L, ICAM5, EBNA1BP2, DHRS9, MAF, CREG1, SPI1, ZNRD2, IZUMO4, CALHM2, OSTF1, ABCC5, HABP4, SPATA7, DYNC2I1, IQGAP1, POLR1A, INPP5K, CYP11B2, COG4,
SIGIRR, REPS2, TCF15, AGER, OCEL1, PLCB3, PWWP3A, ROM1, YJU2B, CDKN2D, SRP54, ZFTRAF1, GAS6, WIPI2, GDAP2, KATNA1, TYW2, SKAP2, RGPD1, CRK, CATSPER2, FAM117A, RER1, CPT2, ABHD4,
CMC2, MAPK3, GNB5, KCTD2, PLPP6, SNAPC2, FUZ, KCTD17, RECQL4, ATP6V0D1, ZNF324, LCMT1, ACBD4, ZER1, FURIN, CEP70, NFKBIL1, TTLL7, ABCA7, HECTD3, MARK4, CITED2, ROGDI, PPP1R10, PRRC2A,
DHX16, ZNF34, GRWD1, CACTIN, CCDC71, LSM1, GTF2B, ASB6, ZBTB48, STX7, TUBB4A, PBXIP1, MAPRE3, SUGP1, ARHGEF18, NMRK1, ANAPC2, CALM1, VEGFD, MAP1S, INTS5, SHOC2, AARS1, RPS26, NXPH4,
OBP2B, SIPA1, DRC9, THEMIS2, KLHL24, VPS35, CTDP1, VAMP4, UCN, UBE3C, TRIM23, GIPC1, FKBPL, RSU1, PLPPR2, DNM2, ZNG1A, CORO7-PAM16, INTS8, TDRD7, TEX2, CHERP, AHDC1, DHX29, CIC,
CYTH4, IER5, KHDC4, NUP93, DZANK1, NAB2, KANK3, ATP6V1H, PSMD2, INTS3, UBQLN2, TCFL5, RTF2, APBB1, CBX7, H1-10, LRP10, RAB6B, TLN2, PTP4A3, NPHS1, NPDC1, RASAL2, SNAP29, SNX7,
AAGAB, NDNF, TRIT1, PIGQ, HECA, SLC46A3, RPS6KA2, PXMP4, PAOX, MON1B, ELL, GPR137B, NFS1, SDF2, SMYD3, SMIM29, PARP6, ID2, CORO1B, SSBP2, HCFC2, GAL3ST4, IER2, SERPINI1, CDK11A,
TRIM62, BAG3, ARHGAP4, SNX6, VAMP7, ZMIZ2, SMIM44, PDSS2, UBE2S, IL10RB, DTX2, TEX14, H2AC19, TRAPPC14, SLC12A9, LDHB, UBXN7, PRKAG2, GBX1, TAF1C, SLC9A1, RPS6KC1, FAM107A, IPCEF1, IRF3,
HSF4, ANO10, SH3BP5, SLC2A6, RNF13, NAA40, L2HGDH, CHEK2, SPEG, KLHL9, DAAM2, YY1AP1, HPGDS, ABHD8, HDAC5, BCAS4, MLEC, MLF1, BICRA, UNC13A, MEF2D, PER3, APP, ZNF184, MAPK8IP2,
AKAP8L, CDH22, GIN1, SAFB2, RAB11FIP1, LMBR1L, GSTM2, RBKS, KATNIP, ATG4B, TOP6BL, SLC36A1, CD180, FAM53C, MAGEA9B, RMND1, APBB3, KLHL26, LIN37, CEP131, PEX3, MADD, OSGEPL1, WASHC5, EVX1,
PDZD7, CELF3, CDH15, SPAG9, ZNF573, LILRB5, TRAPPC6A, FUT7, ASTE1, AGAP4, ACTR6, FTSJ3, TRAPPC10, DDX24, ARAP1, EXOSC4, WRAP73, ICMT, KCTD13, GINS4, ADGRE2, FBXL6, CSNK1G1, SF3B5, OSBPL1A,
SPCS1, CTSZ, ERGIC2, UBE2W, OPTN, RCE1, VEGFC, SCRN3, EDNRB, ALKBH1, KIF2C, SIRT7, LZTS3, TP53BP1, GDE1, FN3KRP, PRR13, TTC1, VEGFB, ODF2, IDUA, HMOX1, TMEM41B, ZNF281, FBXL15,
ZFC3H1, RASL10A, SLC8B1, CCDC25, HSD17B10, TFCP2, NPC2, ATOSB, ZNF768, PFKL, PPP2R5B, AKR7A2, UAP1L1, CLBA1, CSPP1, ZNF589, SLC52A2, TRADD, FPGS, MTCH1, SIX1, CYP17A1, GNS, XAB2, MARK2,
GJA1, CA4, MYT1, RAB11FIP5, GDI1, CDK9, RASGRP2, SLC14A1, NCOA3, SMPD1, AVPI1, MAPK8IP3, COTL1, BCORL1, GSTP1, ANKMY2, ARID5A, BRMS1L, ADIPOR2, CSTF2T, SURF1, PCYOX1, GSTM4, MTMR6, LTA4H,
GLCE, KIAA0040, ANKS1A, CYP2A13, CCNA1, DOK1, OAZ2, SMARCD3, RIPK1, YIPF1, TPPP, TNFRSF14, RAB29, PAFAH2, MXI1, MAP1LC3B, ASCL1, KIFBP, FXR2, PGPEP1, TRIM45, MVD, DCAF10, UNC119, FBXL18,
PARG, MTERF3, SLC9A3, TRAPPC3, RFC5, TRMT1L, RNF25, TNFRSF13B, SNTA1, RPS6KA5, IFT20, STRADA, TUT1, IGFALS, TSC22D4, ACYP1, CLTB, STX5, AP5Z1, WNT11, UBXN1, PPM1D, KIF17, AP2M1, VIPAS39,
PLA2G7, KIAA0319, OSBPL11, BBS10, SUPT5H, AFTPH, BAHD1, PRR14, NME5, CCIN, TARS2, TOR1B, TRHDE, TKTL1, KDM5A, AXIN1, EID1, PANK4, SYT12, RNASEL, WDR70, NT5C2, DHX40, PMS2, SOX15,
VPS8, PARD6A, QTMAN, METTL25B, MLF2, TRIM37, PSPN, DALRD3, CFAP20, NRBF2, NOC2L, GPAA1, CAMK2G, CDR2L, LILRB4, MMUT, RIC8B, HSF1, EDC4, HOOK2, RNPS1, NLRP2B, CCDC69, MEGF8, SPRING1,
FKBP6, TUBG2, EPN2, MUC3B, PMM1, CEP76, OGA, MED20, GRINA, WFS1, KLF7, GOLGA2, HDAC3, MICA, NCBP2, DCAF6, TBC1D12, PCDH1, PPP4C, SDK2, TRAIP, TSPAN3, FAM110D, ARMC7, BMPR2,
HPSE, GPS1, ARPC5L, ALX3, WDR44, MAGEH1, STX12, IFT88, TBP, MAPKAPK2, ATP1B2, GSK3B, TPST1, DDX10, RASA4B, TSNAX, AATF, BIN3, DDX27, CDK10, PFKFB2, BCAT2, PRKCZ, FAM131A, MAN2B1,
ADAM30, PLS1, MORN1, CRY2, ADAMTSL2, MT1M, CCL3L3, SF3B2, UBE4A, ARF3, TRPS1, TMEM50B, UBXN2B, ACP5, UNC45A, AP1B1, PRKCH, NEK11, ESS2, GUCY1A2, FOLR3, MARCHF2, ACOT8, JUND, ADGRD2,
KRT3, TRPM8, CABYR, NCOA1, ERCC6, COX15, PITX3, CACNA2D2, PAFAH1B2, SZT2, DCAF15, ACAD10, DRC11, PKD1, HDAC7, CFAP410, CALCOCO1, RING1, RCOR1, OBP2A, ZNF143, TMEM134, PHF7, DCUN1D4, PARM1,
RNMT, ZNF322, APPBP2, CIRSR, TAX1BP1, WDR19, CHKA, DCAF7, TK2, NOX5, MYL10, ODR4, RAB4A, PLCD1, FBXO3, SETD1A, HIF1AN, METTL2A, GPR45, FKBP8, TMEM183A, EXOC2, SYF2, FBRS, IGSF6,
PAPSS2, GM2A, DIS3, H2AC4, AKIRIN1, ENPP4, ATF7IP2, PPY, PFKM, NTSR1, OPLAH, GALK2, VPS11, HIC1, ZNF671, TESMIN, TSHZ2, TBC1D15, DDX19B, PURA, PSMD9, CLSTN3, STN1, LYSET, ISG15,
IRF1, SLC35E1, MAPT, TBCCD1, TUBA4A, EHD3, ZNF696, CDK2AP2, STAM2, ADARB1, TLK2, NTSR2, ACE, TRMT2A, FBXW7, GTF2F1, RASSF7, ANGPTL4, NECAP1, BAIAP3, ADIPOR1, SPIB, DGCR2, TBXA2R, NDUFV1,
AGAP2, IFIT1, WDR62, RBM47, H2AC11, NCAN, SPINT2, THRAP3, PLEKHH3, KAT6B, AKAP8, PINK1, DNAJC28, SLC38A12, ASH1L, EHD4, ANKZF1, B3GAT3, TBC1D31, MAP7D1, TPGS1, WDR37, MAP2K2, FBXO2, GPATCH1,
KLHL12, GABRD, MTNAP1, KRI1, CBX4, NDRG4, CNTN2, CLCN1, BTG2, ELOB, BPGM, PPP1R16B, NALF1, NLK, PORCN, REX1BD, SEPHS2, ZNF500, IFT140, SLCO2B1, NSF, PLK3, DSE, DBNDD2, TNFSF10,
EFNB2, LTA, RAP1B, GJC2, ATG5, LUZP1, HSD3B2, ZNF79, GBX2, RUSC2, ENAH, MICB, YIPF2, HERC6, TMEM9B, GRB2, ORC4, NCALD, GET1, LYPLA2, EIF2B2, GCC2, HAND2, LOC127933115, LIG4,
CD9, ACTR5, CDKN1C, SPHK2, ARPC4-TTLL3, GNL1, BBOX1, MPPED1, ATP1A3, GIPR, ARHGAP33, IPO13, ADGRF1, GBA1, PIM2, CYB5R1, ADAP2, PSKH1, DMPK, NTAN1, UQCRH, TMUB2, TSG101, OXCT2, EML1

Decreased expression (868):
LDHD, SLC5A6, KEAP1, HMGA2, PGM1, TRIB3, PLOD3, TLCD3A, MYC, RPIA, TCERG1, ETFB, DSG2, PCBD1, TIMM9, ECH1, NFKBIA, ADI1, PCCB, CNDP2, CCDC86, PSMG1, FOSL1, IGF2BP2, DHRS7,
FBXO7, RRAGA, B4GAT1, CRYZ, SLC25A13, CDK4, PLK1, CDKN1B, SPAG7, DCTD, SCCPDH, SLC35F2, UBE2C, POLE2, STAP2, C5, TMEM109, SUV39H1, SQOR, FHL2, TSKU, CCNA2, MAPK13, ITGB5, NNT,
TNFRSF21, ISOC1, BDH1, FAT1, GAS2, MRPS16, CHEK1, PYCR1, APOB, SYPL1, AMBP, ITIH2, LSM6, FIS1, GTPBP8, TSPAN6, ALDH1A1, CD320, ZNF274, AURKB, LRRC41, LPGAT1, MICALL1, PROS1, IGFBP1,
CDK1, TPM1, NRIP1, TEAD4, LOC124907782, APOH, RAP1GAP, PCK2, NFE2L2, PLEKHJ1, PHF2, DPH2, RBM15B, ASGR2, TSPAN4, DECR1, ENOPH1, PGAM4, DNM1L, SENP6, DCK, USP22, ANKRD10, SACM1L, NCK2,
ACOT2, AHSG, ZW10, ERBB3, PSMD10, ANP32B, ERBB2, PPP2R3C, TCTN1, NT5DC2, PAICS, IPO5, NETO2, CDK6, SMAD3, APOA2, USP7, GNPDA1, ANXA7, INPP1, POLR2I, BUB1B, TLE1, SHMT2, NR2F6,
CCNJ, SERPINA1, CHPT1, MTR, FAIM, FGFR4, GLOD4, HSD17B11, MRPL12, PSAT1, ORM2, CCNB2, NUP85, SREK1, PFAS, CLDN1, SERPINC1, PMF1-BGLAP, VDAC1, ACOD1, TXNDC5, TMEM97, HPD, KCTD15, ASPSCR1,
SIAH2, HADH, MRPL15, MATN3, IFRD2, GTPBP6, FXN, CCNB1, HDAC2, NUP88, HSPD1, CPB2, SOAT2, REEP5, ASGR1, F5, NUP54, MYLK, RBM7, TOR1A, TIMM13, EXOSC8, MAPK1IP1L, BMP4, SERPIND1,
MCM3, LRRC61, MSRA, TXNRD1, SERPINA7, SYNGAP1, TCEAL4, SLC2A1, SERPINF2, MORC4, PYGL, GSTO1, COA3, GBE1, SCRN1, MRPS2, TM4SF5, FGA, RFC2, MBNL3, MGST2, NSMAF, JAM3, UBE2E3, PKIG,
TIMCC, CASD1, GLRX, HGD, IL4R, CNPY2, APOC3, VTN, PTPN3, ITIH3, ALDH3A1, MRPL19, HLA-DMA, IARS1, PEG3, PSMB10, MBL2, PSMC6, KIF11, TNIP1, PON2, CKAP4, PHF11, HNRNPA3, PACSIN3,
MPDU1, ELOVL2, NLRX1, CHD1L, IBTK, CCND1, YBX3, TOP2A, SINHCAF, ZBED1, SUMO4, ADORA2B, COL18A1, KANK1, UGDH, MMP8, DEAF1, SRMS, FOXM1, INAVA, VIL1, MED24, NCOR1, HIF1A, FBF1,
RAN, TM4SF4, VGLL4, LSM7, BNIP3, IL36G, ACADM, SPTAN1, RPS6KA3, TTC19, NDUFAF4, ROBO1, FGB, DLGAP5, ECPAS, SEC23A, SERPINA10, IDE, LGR5, LYRM1, RCC1L, APOA1, XPO1, NDUFB4, S100A13,
RBP4, ANKRD44, STOML2, CAND1, STK25, MAP3K4, FASTKD2, AZGP1, ALDH18A1, APOBEC3A_B, ATP7B, VRK2, CD58, TGFBR2, IL32, PTPRZ1, MRPL23, MAD2L1, ORM1, PUF60, IL17B, B4GALT6, SNRPA, MSANTD2, HJURP,
TCHH, SORD, PHGDH, GAR1, FGG, HLA-DRB4, CUL1, MYO5C, MEX3C, DLK1, OXA1L, XPOT, SMPX, RCN1, WDR12, TF, SLC7A11, ANXA6, COMMD10, CASC3, C2CD2, A1CF, CLPX, CNIH1, LAMB1,
CERS2, CEBPA, NES, CCL20, HOXB9, HEATR1, EPS8L3, GPX2, ITGAE, MAGEL2, RFX7, GABPB1, VAV3, AGK, DNAJC2, TMEM123, STAG2, CALML5, PRKAB2, PNO1, SPRY2, MIA, HMGB1, LYZ, ABCG5,
SETMAR, IL24, ZHX2, TXNDC15, DICER1, HSPB1, PINLYP, FOXE1, ABCE1, PSMA3, BIRC2, GYPC, YARS2, ELSPBP1, SLC2A2, S100A9, TATDN2, VWF, FAM216A, ALDH5A1, VAMP5, SLC1A4, PRR7, FMOD, ITPRID2,
MRPL24, CMPK1, RAI14, ACSS3, RBX1, TIA1, NR0B2, LRRC8D, MAP4K5, ZMYND11, AVEN, BARD1, ATIC, ENOSF1, GTF2IRD1, HGSNAT, HSPE1, SLC7A1, ERO1A, SMARCE1, SELENOF, PDIA5, PECR, HNRNPD, SRPK1,
A2M, TFDP1, TRIM13, MAT1A, TPGS2, ABCB4, HTR1F, PUM2, QTRT1, OXCT1, MBNL1, ACOT9, CYP7A1, RALGPS2, ANXA4, ADSS2, USP13, TNFSF15, TNFAIP8, GGH, TTF2, SORBS3, AIMP1, KIF15, NIPSNAP1,
EMP3, CHAD, PRMT1, PRPSAP1, KATNBL1, SERPINH1, RXRG, PLK4, SKA1, PPIP5K2, FGL1, FAM169A, TM9SF3, TMEM33, GC, UFL1, RNF43, NEK3, COL2A1, PPP1R8, GNG5, LAMC1, TTR, ROCK2, CD48,
EEF1E1, MINDY1, COCH, HMGB2, RNASE2, CPNE2, LRP12, NDUFB2, G6PC3, CARS2, MED12, ANAPC1, HEBP1, ANGPTL7, ERLIN1, NISCH, MZT2A, NENF, LAP3, GPR35, SMC4, COL9A3, CHURC1-FNTB, LCE2B, ABCA12,
LRRC40, MRPS7, PTPN9, CAPNS1, XPNPEP1, SLURP1, ESD, FOXA2, KPNA3, MAGED4B, KRCC1, DMAC2L, FCN1, MYL1, PPP2R1A, AGMAT, IGF2BP3, ABL1, SPCS2, SCUBE2, HHEX, IL22RA1, TIMELESS, CYP1A2, SLC22A3,
SLC17A9, MTHFD1, FAM124B, C1R, POLR3D, SVIL, EDN1, PCIF1, PTS, BMX, ZNF202, NCSTN, NDUFA6, PDS5B, GABRP, OTUD4, NUBP2, NID2, PDLIM4, CSRP3, TMEM43, ASAP2, MAK16, CYTL1, CD69,
ARHGAP15, UFC1, GUF1, CCL15, MRPS35, MEOX1, DUSP3, SNX17, CD99, ARMCX5, COL9A2, STK26, CYB5R2, UBA2, ISG20, CAPN15, RBFA, ACTR3, PHF14, PSMC1, PARP4, NIPSNAP3B, SAA4, SELL, SP3,
IRAK1, EIF4ENIF1, CUL5, HSPG2, TSHR, MIS18BP1, TPX2, TSEN2, EML4, SSUH2, RELN, GATA4, PTX3, CKMT2, GNAS, PRAF2, TUBGCP3, RFC3, MINDY3, ABCC2, SH2D1A, TM4SF1, CMAS, ARFGEF2, CDH19,
STAT6, IFNGR2, ANKRD17, ACTA1, CTPS1, KLF1, C1QBP, MRPL42, SALL1, UXS1, AP4M1, ATP10B, CYP1A1, MYO19, ADAMTS3, USP11, CASP7, MLPH, GINS3, PDLIM1, DNAJC15, HKDC1, IL36RN, WEE1, MEPCE,
LY75-CD302, ASCC3, EIF4E, CDK5R1, S100B, HS2ST1, BORA, S100A1, MRPL35, GFPT1, SLC43A3, SLC30A10, TGFBRAP1, TIMM17B, KLHL41, ZFP69B, OGFOD3, EIF3J, ASB9, GCHFR, SPATA20, AASDHPPT, ZFAND1, CRTAP, FUT4,
DTL, UTP20, SCAF8, F9, DCPS, NID1, NAP1L1, SLC41A3, LSM5, ARPC1B, ZFP91, ZZZ3, TMA16, RPN1, CD1D, RTCA, LIF, UGGT1, TRAF1, CEBPG, GBP2, IRAK3, RASGRP1, ACTR10, CLCN5,
ABCC1, KDELR2, CKM, MLC1, PSRC1, PIMREG, CCDC91, PATZ1, NOP14, HMGXB4, IFNB1, SLC35G2, ACTN2, TNIP3, NUP205, TCEAL1, TNFRSF10B, ATXN10, DENND2D, EPHX3, DEPDC1, ARHGDIB, WWP1, GPHN, ATAD2B,
NEUROD6, IKBKE, SPIN2B, SMYD5, COL15A1, RPP38, FLG, SH3TC1, GDI2, SV2C, HHIPL2, SAMD4A, OIP5, NIT2, USP24, RAP2C, APOM, ARSL, CYREN, NFKB1, VCP, PUS7, ICAM2, LAD1, CTDNEP1,
UBXN8, STAMBP, CIDEB, F7, DECR2, RNASE4, MLH1, TMEM39A, C4BPB, LARS2, LGALS7B, NDUFC1, RBMX, CTBP1, PDS5A, ADPGK, FBXO5, NEIL3, SCAND1, LARP1, ATP5MF, POGK, SLC25A37, KLF3, PSMC3,
IMMT, EFNA4, ANXA9, MRPL3, DEK, CXCL8, SPHK1, TNPO1, HNRNPDL, ATF5, NSD2, CAMK2N1, SPTA1, GTF3C2, SNTB1, SEPTIN8, MZT2B, CYP7B1, GPR63, CFI, HOXA7, FOXRED2, HOXA5, SNX5, NGRN,
PTPN12, SLC35B1, ANK1, HLF, KLHL29, DBF4, ASXL1, ITGB8, GTF2I, MAIP1, ALCAM, TTLL12, CRELD2, FGGY, ZFX, TRIOBP, CNPY3, P3H3, RAD23B, LANCL2, THYN1, ZWINT, SSRP1, SNTG1, DLAT,
TM9SF4, TNNI2, ALOX12B, KIAA0232, SIGMAR1, USP3, SPTBN1, SERPINF1, PTMA, HINT1, TRIB1, XIAP, ACSL6, NPY5R, TXLNA, PEF1, MTFR1, SSBP1, SACS, DYNC1H1, HDDC2, VBP1, BACH2, ECI1, TNS3,
TMPO, TIMM8B, CERK, CCT7, MFHAS1, SMAGP, POLE, ARGLU1, BRIP1, NACA, CCT3, FNBP4, SPAG4, SLC43A1, ZKSCAN8, METTL1, MGMT, ASXL2, ETFA, CBFB, KLHDC2, REV3L, DCTN6, FOXN2, NINJ1,
SH2B3, MRPL58, PRKDC, ACAA1, SERBP1, TNFRSF4, ACSL1, POU4F2, KCNF1, AEBP1, SRSF4, THBS4, QPRT, ALG5, TRIP12, MYL4, DAZAP1, BANF1, CA5A, NUP160, SEPHS1, CLN6, FAM193A, MCM5, MTTP,
APOC2, CYP3A5, FST, MUC5AC, AP5M1, WASHC4, ETS2, GCFC2, DIMT1, MTMR2, ACTC1, PUM3, VPS72, ZFY, BLVRA, MATR3, MRPS27, GALE

Set: CRCGN008_HEPG2_24H:K07
vorinostat 20.01 um perturbation at 24 h in HEPG2 (Carcinogenome)
